Organism: Mus musculus
Source: Enrichr library Aging Perturbations from GEO
Set type: genes differentially expressed between older and younger samples
Resource: http://www.ncbi.nlm.nih.gov/geo/

Up-regulated or higher (313):
Aacs, Aatk, Abhd14b, Acaa1b, Acadm, Acly, Acot13, Acot3, Acsl5, Acss2, Adh1, Adh4, Agxt, Akr1a1, Akr1c12, Akr1c19, Alad, Alas1, Aldh1a1, Aldh3a2, Aldh4a1, Amy1, Amy2a5, Apoa1, Apoa2,
Apoa4, Apoc4, Apoe, Aqp1, Aqp8, Arg1, Asgr1, Aspg, Ass1, Atp5mc3, Atp5mf, Atp5mg, Atp5mj, Azgp1, B2m, Bag1, Bbox1, Bdh2, Bgn, Blvrb, C8g, Ca3, Ccl9, Ccn2, Cd59a,
Cdo1, Ces1c, Ces1d, Ces1e, Ces1f, Cfd, Cfp, Chchd1, Cib3, Cidea, Cidec, Cish, Clec2d, Clec4g, Colec11, Cops9, Cox14, Cox19, Cox4i1, Cox6b1, Cox6c, Coxfa4, Csad, Cst3, Cstb,
Scp2, Ctsh, Cyb5a, Cyb5b, Cyp27a1, Cyp2a5, Cyp2c23, Cyp2c37, Cyp2c50, Cyp2c67, Cyp4a14, Cyp7a1, Cyp8b1, Dazap2, Dbp, Dcn, Ddrgk1, Degs1, Depp1, Dmac1, Dnajc15, Dynlt3, Ebp, Ebpl, Ech1,
Ecm1, Eef1a1, Eef1b2, Elovl5, Ephx1, Errfi1, Esm1, Etfa, Fads1, Fam162a, Fam25a, Fcgrt, Fcna, Fdps, Fkbp8, Foxq1, Fth1, Ftl1, Gabarapl1, Gadd45g, Gchfr, Rgs16, Glo1, Glrx5, Gm10029,
Gm12816, Gm2a, Gm6548, Gm6988, Gnmt, Got2, Gpc1, Gpt2, Gpx4, Gsta1, Gsta2, Gsta3, Gsta4, Gstm1, Gstm2, Gstt1, Gstt3, Gstz1, Haao, Hamp, Hamp2, Hebp1, Hhex, Hibadh, Hint1,
Hmgcl, Hpgd, Hsd11b1, Hsd3b7, Htatip2, Hyi, Ifi27, Immp2l, Inmt, Iscu, Itm2b, Bri3, Iyd, Khk, Klf9, Lgals1, Lyz1, Mat1a, Mbl2, Mcee, Mcm10, Mfsd2a, Mgst3, Mia2, Mknk2,
Mrc1, Mrpl12, Mrpl14, Psap, Mug2, Mup3, Myl6, Nadk, Nat8, Ndufa2, Ndufa3, Ndufa7, Ndufab1, Ndufb8, Ndufs4, Ndufs6, Ndufv2, Noct, Nqo2, Nrn1, Nxt2, Oaz1-ps, Olig1, Park7, Pbld2,
Pcyt2, Pemt, Pex11a, Pex39, Pfdn5, Phlda1, Plekhb1, Plk3, Plpp3, Pnpla7, Pon1, Pop5, Ppia, Psma2, Psmb6, Pttg1ip, Qdpr, Raet1b, Rap1b, Rdh11, Rdh16, Retreg1, Retsat, Rida, Rpl10a,
Rpl12, Rpl18, Rpl19, Rpl26, Rpl27a, Rpl3, Rpl31, Rpl32, Rpl34, Rpl35, Rpl36al, Rpl36a, Rpl37, Rpl38, Rpl39, Rpl41, Rpl9, Rplp1, Rplp2, Rps10, Rps11, Rps12, Rps13, Rps14, Rps15, Rps16,
Rps19, Rps2, Rps21, Rps24, Rps27l, Rps29, Rps3, Rps4x, Rps5, Rps6, Rps7, Rps8, Rps9, S100a1, Sds, Scd1, Sec61g, Selenop, Serpina1b, Serpina1e, Serpina3g, Serpina4-ps1, Serpina6, Sirt3, Slc17a8,
Slc25a10, Slc40a1, Slco1b2, Sod1, Spp2, Ssr4, Stbd1, Sucnr1, Sult1a1, Tbca, Me1, Timm8b, Tmbim4, Tmem14c, Tmem242, Tmem256, Tmem38b, Tmsb4x, Txnip, Ubb-ps, Uba52, Ufc1, Ugt1a10, Ugt2b36, Ugt3a1,
Uox, Uqcr10, Uqcr11, Uqcrh, Use1, Vegfb, Vkorc1, Vnn3, Vsig4, Wfdc2, Zfp36l1, Zfyve21

Down-regulated or lower (287):
Abcb4 Acaa1a Acta1 Ahsg Alb Aldh2 Ambp Ang Angptl8 Aox3 Apcs Apob Apoc1 Apoc3 Apof Apom Apon Arl6ip1 Atf4 Atf5 Atp1a1 Atp2a1 Atp5f1b Atp5f1d Bbln
Bcl6 Bhmt C2 C3 C4a C4b C4bp C6 C8a C8b C9 Cpb2 Ccs Cd81 Cdh1 Cdhr5 Cdk5rap3 Cebpb Ces3a Ces3b Cfb Ckm Cldn3 Copb2 Cox5a
Cox6a2 Cp Cpn2 Creb3l3 Creld2 Cyc1 Cyp1a2 Cyp2a12 Cyp2c70 Cyp2d10 Cyp2d40 Cyp2d9 Cyp2e1 Cyp2f2 Cyp3a11 Cyp3a25 Cyp4a12a Cyp4a12b Cyp4v3 Cyp7b1 Dbi Dct Dio1 Crp Dnajb9
Gpt Dusp1 Edf1 Egfr Egr1 Lbp Eif1 Eif3g Eif4ebp2 Ephx2 Erdr1x F10 F11 F12 F2 F2r F9 Fetub Fga Fgb Fgg Fgl1 Fkbp11 Fkbp4 Foxa3
Ftcd G6pc1 Gapdh Gc Gcgr Gjb2 Gltpd2 Grhpr Grina Gstp1 Gulo H1f2 H2-K1 H2-Q10 H2ac10 H2ac13 H2ac18 H2ac19 H2ac20 H2bc11 H2bc15 H2bc4 H2bc6 H2bc7 H2bc9
H6pd Hba-a1 Hbb-bs Hbb-bt Hc Herpud1 Hes6 HIST1H2AP Hnrnpab Hp Hpx Hsd17b2 Hsd3b5 Hsp90ab1 Hsp90b1 Hspa8 Hspb6 Hspd1 Dap Ifitm1 Ifitm2 Ifitm3 Igfals Igfbp4 Inhca
Itih1 Itih3 Itih4 Keg1 Kng1 Krt18 Krtcap2 Kynu Lcn2 Litaf Lman1 Lonp2 Lrg1 Ly6e Lypla2 Mb Mbl1 Mlf2 Moxd1 Mrps34 Msmo1 mt-Atp6 mt-Co2 mt-Cytb mt-Nd1
mt-Nd4 mt-Nd4l Mt1 Mug1 Mup2 Mup20 Mup21 Mup4 Mup5 Mup6 Myh8 Myl1 Myl3 Mylpf Nat8f2 Ndufa10 Ndufa13 Ndufv1 Nherf1 Nlrp6 Nme1 Nnmt Hrg Nudt7 Oat
Orm1 Orm2 Ormdl3 Os9 Osgin1 P4hb Pah Pcbp1 Pck1 Pdia3 Pdia4 Pgp Plg Rbp4 Polr2l Ppa1 Ppib Prdx5 Psmc4 Psmd1 Psmd4 Pvalb Pygl Qsox1 Rangap1
Rarres1 Reep6 Rn18s Rnase4 Rpn2 Saa1 Saa2 Saa3 Saa4 Sec11a Sec13 Sec63 Selenbp2 Serp1 Serpina10 Serpina12 Serpina1a Serpina1c Serpina1d Serpina3n Serpinf1 Serpinf2 Serping1 Slc22a1 Slc25a25
Slc25a45 Slc25a47 Slc25a5 Slc27a2 Slc27a5 Slc35b1 Slc39a4 Slc41a2 Slc46a3 Sod2 Srpra Surf4 Syvn1 Tcap Tfr2 Tkfc Tmed10-ps Tmed9 Tmem176b Tmem200b Tmt1b Tnnc2 Tnni2 Tnnt3 Trf
Trir Ttr Tuba1b Tufm Ubg Ugt2b1 Ugt3a2 Vcp Vps28 Vtn Xbp1 Xlr4a

Gene list: Mouse liver 5 months vs 24 months GSE25325 aging:289
Study: GSE25325
